Gene list: Isotretinoin
Species: Homo sapiens
Database: Harmonizome dataset DeepCoverMOA Drug Mechanisms of Action
Description: A retinoic acid that is all-trans-retinoic acid in which the double bond which is alpha,beta- to the carboxy group is isomerised to Z configuration. A synthetic retinoid, it is used for the treatment of severe cases of acne and other skin diseases. (Chemical Entities of Biological Interest Ontology, CHEBI_6067)
Link: https://pubchem.ncbi.nlm.nih.gov/compound/5282379
Set type: drug perturbation
Association: gene-small molecule associations by differential expression of gene following small molecule perturbation
Measurement: protein expression by mass spectrometry

High expression (100):
- SRD5A3 (steroid 5 alpha-reductase 3)
- HMOX1 (heme oxygenase 1)
- FHIP1A (FHF complex subunit HOOK interacting protein 1A)
- CYP4F11 (cytochrome P450 family 4 subfamily F member 11)
- OSGIN1 (oxidative stress induced growth inhibitor 1)
- CPTP (ceramide-1-phosphate transfer protein)
- ARHGEF40 (Rho guanine nucleotide exchange factor 40)
- GCLM (glutamate-cysteine ligase modifier subunit)
- PCBD1 (pterin-4 alpha-carbinolamine dehydratase 1)
- PSEN2 (presenilin 2)
- SERPINE1 (serpin family E member 1)
- GCLC (glutamate-cysteine ligase catalytic subunit)
- ELF3 (E74 like ETS transcription factor 3)
- SLC37A1 (solute carrier family 37 member 1)
- NQO1 (NAD(P)H quinone dehydrogenase 1)
- ZC3H6 (zinc finger CCCH-type containing 6)
- MAGEA2 (MAGE family member A2)
- ZFP36 (ZFP36 zinc finger CCCH-type)
- TACSTD2 (tumor associated calcium signal transducer 2)
- TET2 (tet methylcytosine dioxygenase 2)
- BRWD1 (bromodomain and WD repeat domain containing 1)
- ANKIB1 (ankyrin repeat and IBR domain containing 1)
- ADCK5 (aarF domain containing kinase 5)
- SLC7A11 (solute carrier family 7 member 11)
- PROS1 (protein S)
- KDM3A (lysine demethylase 3A)
- RPE (ribulose-5-phosphate-3-epimerase)
- SRXN1 (sulfiredoxin 1)
- WSB2 (WD repeat and SOCS box containing 2)
- MYH15 (myosin heavy chain 15)
- PFDN1 (prefoldin subunit 1)
- KDM5B (lysine demethylase 5B)
- ALAS1 (5'-aminolevulinate synthase 1)
- KIAA1958 (KIAA1958)
- RNF181 (ring finger protein 181)
- TRIM16 (tripartite motif containing 16)
- ZNF7 (zinc finger protein 7)
- LGALSL (galectin like)
- RPL26 (ribosomal protein L26)
- TXNRD1 (thioredoxin reductase 1)
- BCAS2 (BCAS2 pre-mRNA processing factor)
- MRPL12 (mitochondrial ribosomal protein L12)
- POLR2J (RNA polymerase II subunit J)
- ABCB6 (ATP binding cassette subfamily B member 6 (LAN blood group))
- CRPPA (CDP-L-ribitol pyrophosphorylase A)
- DGKE (diacylglycerol kinase epsilon)
- SYTL3 (synaptotagmin like 3)
- AMACR (alpha-methylacyl-CoA racemase)
- PFKFB4 (6-phosphofructo-2-kinase/fructose-2,6-biphosphatase 4)
- SC5D (sterol-C5-desaturase)
- BAHCC1 (BAH domain and coiled-coil containing 1)
- SOD1 (superoxide dismutase 1)
- HES1 (hes family bHLH transcription factor 1)
- KMT2B (lysine methyltransferase 2B)
- ANKRD13D (ankyrin repeat domain 13D)
- HSPBAP1 (HSPB1 associated protein 1)
- C14orf93 (chromosome 14 open reading frame 93)
- EPHX4 (epoxide hydrolase 4)
- ZNF142 (zinc finger protein 142)
- ZNF35 (zinc finger protein 35)
- FZD7 (frizzled class receptor 7)
- NOTCH3 (notch receptor 3)
- GID8 (GID complex subunit 8 homolog)
- TRIM9 (tripartite motif containing 9)
- MIGA2 (mitoguardin 2)
- RNF7 (ring finger protein 7)
- GPRC5B (G protein-coupled receptor class C group 5 member B)
- BHLHE40 (basic helix-loop-helix family member e40)
- MRPL50 (mitochondrial ribosomal protein L50)
- CPEB2 (cytoplasmic polyadenylation element binding protein 2)
- PACRGL (parkin coregulated like)
- PIP5K1A (phosphatidylinositol-4-phosphate 5-kinase type 1 alpha)
- AMN1 (antagonist of mitotic exit network 1 homolog)
- ATP6V1F (ATPase H+ transporting V1 subunit F)
- BTBD8 (BTB domain containing 8)
- PRR3 (proline rich 3)
- HNRNPA1 (heterogeneous nuclear ribonucleoprotein A1)
- MSANTD4 (Myb/SANT DNA binding domain containing 4 with coiled-coils)
- COMMD6 (COMM domain containing 6)
- C18orf32 (chromosome 18 open reading frame 32)
- MYCBP (MYC binding protein)
- ENTPD7 (ectonucleoside triphosphate diphosphohydrolase 7)
- CDK14 (cyclin dependent kinase 14)
- UBQLN1 (ubiquilin 1)
- KLK6 (kallikrein related peptidase 6)
- KIAA1217 (KIAA1217)
- HPS4 (HPS4 biogenesis of lysosomal organelles complex 3 subunit 2)
- POMP (proteasome maturation protein)
- JPT1 (Jupiter microtubule associated homolog 1)
- HSPA1L (heat shock protein family A (Hsp70) member 1 like)
- CYP24A1 (cytochrome P450 family 24 subfamily A member 1)
- ZNF57 (zinc finger protein 57)
- TPK1 (thiamin pyrophosphokinase 1)
- CSTF2 (cleavage stimulation factor subunit 2)
- FAM110C (family with sequence similarity 110 member C)
- ZNF354B (zinc finger protein 354B)
- C2CD3 (C2 domain containing 3 centriole elongation regulator)
- ANGPTL4 (angiopoietin like 4)
- ALDH3A2 (aldehyde dehydrogenase 3 family member A2)
- ABCC2 (ATP binding cassette subfamily C member 2)

Low expression (99):
- MYO7B (myosin VIIB)
- PIP (prolactin induced protein)
- CETN1 (centrin 1)
- C7 (complement C7)
- AZGP1 (alpha-2-glycoprotein 1, zinc-binding)
- FURIN (furin, paired basic amino acid cleaving enzyme)
- MEX3C (mex-3 RNA binding family member C)
- GREB1 (growth regulating estrogen receptor binding 1)
- OGFOD2 (2-oxoglutarate and iron dependent oxygenase domain containing 2)
- TNFAIP1 (TNF alpha induced protein 1)
- NR4A2 (nuclear receptor subfamily 4 group A member 2)
- ZFHX3 (zinc finger homeobox 3)
- ITGB3BP (integrin subunit beta 3 binding protein)
- GAS6 (growth arrest specific 6)
- RAB36 (RAB36, member RAS oncogene family)
- SLC1A1 (solute carrier family 1 member 1)
- CLTCL1 (clathrin heavy chain like 1)
- RGS19 (regulator of G protein signaling 19)
- DENND4A (DENN domain containing 4A)
- MCOLN3 (mucolipin TRP cation channel 3)
- ERCC6 (ERCC excision repair 6, chromatin remodeling factor)
- DHRS2 (dehydrogenase/reductase 2)
- DISP2 (dispatched RND transporter family member 2)
- HNRNPU (heterogeneous nuclear ribonucleoprotein U)
- NOP10 (NOP10 ribonucleoprotein)
- ANKRD22 (ankyrin repeat domain 22)
- C8orf76 (chromosome 8 open reading frame 76)
- SMIM19 (small integral membrane protein 19)
- TBC1D32 (TBC1 domain family member 32)
- ZNF526 (zinc finger protein 526)
- PTGR3 (prostaglandin reductase 3)
- SLC22A5 (solute carrier family 22 member 5)
- MT1X (metallothionein 1X)
- WASHC3 (WASH complex subunit 3)
- CEP85L (centrosomal protein 85L)
- FN1 (fibronectin 1)
- CAV1 (caveolin 1)
- ZNF655 (zinc finger protein 655)
- TPPP (tubulin polymerization promoting protein)
- ZFAND2A (zinc finger AN1-type containing 2A)
- ELK4 (ETS transcription factor ELK4)
- ATP23 (ATP23 metallopeptidase and ATP synthase assembly factor homolog)
- ICA1 (islet cell autoantigen 1)
- VAPA (VAMP associated protein A)
- ABHD13 (abhydrolase domain containing 13)
- MFSD6 (major facilitator superfamily domain containing 6)
- MROH6 (maestro heat like repeat family member 6)
- MNX1 (motor neuron and pancreas homeobox 1)
- H1-0 (H1.0 linker histone)
- BLOC1S4 (biogenesis of lysosomal organelles complex 1 subunit 4)
- JOSD1 (Josephin domain containing 1)
- PLEKHA6 (pleckstrin homology domain containing A6)
- MT2A (metallothionein 2A)
- PPFIBP1 (PPFIB scaffold protein 1)
- SERPINI1 (serpin family I member 1)
- TMEM11 (transmembrane protein 11)
- H1-6 (H1.6 linker histone, cluster member)
- POLR1H (RNA polymerase I subunit H)
- SNRPC (small nuclear ribonucleoprotein polypeptide C)
- LTN1 (listerin E3 ubiquitin protein ligase 1)
- SLC38A12 (solute carrier family 38 member 12)
- CKM (creatine kinase, M-type)
- SOX9 (SRY-box transcription factor 9)
- PSMC1 (proteasome 26S subunit, ATPase 1)
- TSPAN3 (tetraspanin 3)
- IGFBP2 (insulin like growth factor binding protein 2)
- PRSS12 (serine protease 12)
- TMEM222 (transmembrane protein 222)
- CDKN1A (cyclin dependent kinase inhibitor 1A)
- MYO15B (myosin XVB)
- SLC16A3 (solute carrier family 16 member 3)
- YIPF1 (Yip1 domain family member 1)
- RTL8C (retrotransposon Gag like 8C)
- PCLO (piccolo presynaptic cytomatrix protein)
- PLK2 (polo like kinase 2)
- MAZ (MYC associated zinc finger protein)
- MT1L (metallothionein 1L (pseudogene))
- NOS1AP (nitric oxide synthase 1 adaptor protein)
- TRAIP (TRAF interacting protein)
- COX18 (cytochrome c oxidase assembly factor COX18)
- CNTNAP3 (contactin associated protein family member 3)
- NDUFAF6 (NADH:ubiquinone oxidoreductase complex assembly factor 6)
- RBP1 (retinol binding protein 1)
- TOM1L2 (target of myb1 like 2 membrane trafficking protein)
- ANTXR2 (ANTXR cell adhesion molecule 2)
- DOP1A (DOP1 leucine zipper like protein A)
- CLN8 (CLN8 transmembrane ER and ERGIC protein)
- MGAT4B (alpha-1,3-mannosyl-glycoprotein 4-beta-N-acetylglucosaminyltransferase B)
- DUSP6 (dual specificity phosphatase 6)
- PEX26 (peroxisomal biogenesis factor 26)
- FGB (fibrinogen beta chain)
- NOP16 (NOP16 nucleolar protein)
- METAP1D (methionyl aminopeptidase type 1D, mitochondrial)
- FKTN (fukutin)
- BSN (bassoon presynaptic cytomatrix protein)
- PSME3IP1 (proteasome activator subunit 3 interacting protein 1)
- HMGB3 (high mobility group box 3)
- BCL6 (BCL6 transcription repressor)
- ADGRE2 (adhesion G protein-coupled receptor E2)
